Organism: Homo sapiens
Source: Harmonizome dataset Tahoe Therapeutics Tahoe 100M Perturbation Atlas
Set type: drug perturbation
Association: gene-drug perturbation associations by differential expression of gene following drug perturbation
Measurement: gene expression by RNA-seq

Increased expression (100):
IGFBP3, CSF1, FTH1, GLIS3, MSN, FAT1, VEGFA, TXNRD1, NRP2, PLOD2, NRIP1, IMMP2L, ESYT2, VPS13B, SEPTIN9, TRAM1, ZCCHC7, PALM2AKAP2, ADAM17, MBNL2, PHLDA1, RAI14, FNDC3B, PTBP3, KCNMA1,
UACA, TGM2, IFI44L, HPCAL1, NHERF1, ASCC3, VCAM1, PTK2, GPC6, METTL15, DIAPH3, PAX8, SLC35F3, AKAP9, ZFP36L1, P3H2, SMAD3, TBC1D5, LRBA, AVL9, PDLIM5, USP47, PDIA3, SERPINE1, EHBP1,
NRP1, MTHFD2, SLTM, ERBIN, TGFB2, OPTN, EIF4G1, CRIM1, TSHZ2, KIRREL3, PBX1, CPAP, MKI67, PFN1, NR3C1, UBA6, MSR1, ADAM10, CTBP2, EGFR, NUP58, ABLIM3, GOLGA4, SHB, MSH6,
SLC7A5, COPA, LRRFIP1, ANKRD17, PGM3, HOMER2, ITGAV, MBNL1, CYB5R3, RNPS1, JAK1, WASL, MAP1B, CADPS2, ASPH, CLTC, PFKP, UBN2, FAM3C, EFNA5, SMC5, RUSC2, TUSC3, MKRN1, TGFA

Decreased expression (100):
- VIM (vimentin)
- TMSB10 (thymosin beta 10)
- HSPA5 (heat shock protein family A (Hsp70) member 5)
- UBC (ubiquitin C)
- TPT1 (tumor protein, translationally-controlled 1)
- RPS27A (ribosomal protein S27a)
- SCD (stearoyl-CoA desaturase)
- HLA-B (major histocompatibility complex, class I, B)
- PTMA (prothymosin alpha)
- NAMPT (nicotinamide phosphoribosyltransferase)
- CP (ceruloplasmin)
- ARL6IP1 (ARL6 interacting reticulophagy regulator 1)
- GAPDH (glyceraldehyde-3-phosphate dehydrogenase)
- HSP90AB1 (heat shock protein 90 alpha family class B member 1)
- HSP90B1 (heat shock protein 90 beta family member 1)
- JUN (Jun proto-oncogene, AP-1 transcription factor subunit)
- CALU (calumenin)
- CCL2 (C-C motif chemokine ligand 2)
- RPL23 (ribosomal protein L23)
- CAVIN1 (caveolae associated protein 1)
- FTL (ferritin light chain)
- HLA-E (major histocompatibility complex, class I, E)
- AHNAK (AHNAK nucleoprotein)
- RRBP1 (ribosome binding protein 1)
- APP (amyloid beta precursor protein)
- ATP1B1 (ATPase Na+/K+ transporting subunit beta 1)
- S100A6 (S100 calcium binding protein A6)
- EIF1 (eukaryotic translation initiation factor 1)
- NAP1L1 (nucleosome assembly protein 1 like 1)
- TPM4 (tropomyosin 4)
- CXCL8 (C-X-C motif chemokine ligand 8)
- ACSL4 (acyl-CoA synthetase long chain family member 4)
- G0S2 (G0/G1 switch 2)
- EIF4A1 (eukaryotic translation initiation factor 4A1)
- PRRC2C (proline rich coiled-coil 2C)
- ACTG1 (actin gamma 1)
- RPS8 (ribosomal protein S8)
- HNRNPA2B1 (heterogeneous nuclear ribonucleoprotein A2/B1)
- LITAF (lipopolysaccharide induced TNF factor)
- IFRD1 (interferon related developmental regulator 1)
- SDCBP (syndecan binding protein)
- HSPB1 (heat shock protein family B (small) member 1)
- LOC112694756 (uncharaterized LOC112694756)
- RPL34 (ribosomal protein L34)
- TFPI2 (tissue factor pathway inhibitor 2)
- RPL35A (ribosomal protein L35a)
- CALR (calreticulin)
- RPS24 (ribosomal protein S24)
- FRMD4A (FERM domain containing 4A)
- CD82 (CD82 molecule)
- FAM107B (family with sequence similarity 107 member B)
- NUCKS1 (nuclear casein kinase and cyclin dependent kinase substrate 1)
- GNAS (GNAS complex locus)
- MT2A (metallothionein 2A)
- DDIT4 (DNA damage inducible transcript 4)
- SPARC (secreted protein acidic and cysteine rich)
- S100A10 (S100 calcium binding protein A10)
- RPL37A (ribosomal protein L37a)
- STK17A (serine/threonine kinase 17a)
- CAP1 (cyclase associated actin cytoskeleton regulatory protein 1)
- CD63 (CD63 molecule)
- RPL19 (ribosomal protein L19)
- RPLP1 (ribosomal protein lateral stalk subunit P1)
- RPL31 (ribosomal protein L31)
- HLA-C (major histocompatibility complex, class I, C)
- CANX (calnexin)
- MKNK2 (MAPK interacting serine/threonine kinase 2)
- KDM3A (lysine demethylase 3A)
- ENO1 (enolase 1)
- HSP90AA1 (heat shock protein 90 alpha family class A member 1)
- RPL9 (ribosomal protein L9)
- COTL1 (coactosin like F-actin binding protein 1)
- P4HA2 (prolyl 4-hydroxylase subunit alpha 2)
- RPLP2 (ribosomal protein lateral stalk subunit P2)
- LAMB3 (laminin subunit beta 3)
- SPDYA (speedy/RINGO cell cycle regulator family member A)
- SEPTIN7 (septin 7)
- FUS (FUS DNA/RNA binding protein)
- LMNA (lamin A/C)
- IFIH1 (interferon induced with helicase C domain 1)
- ITGB1 (integrin subunit beta 1)
- MARCHF6 (membrane associated ring-CH-type finger 6)
- SERPINE2 (serpin family E member 2)
- CADM1 (cell adhesion molecule 1)
- ARL4C (ARF like GTPase 4C)
- ALDH1A1 (aldehyde dehydrogenase 1 family member A1)
- SOD2 (superoxide dismutase 2)
- RPLP0 (ribosomal protein lateral stalk subunit P0)
- ST13 (ST13 Hsp70 interacting protein)
- RPL26 (ribosomal protein L26)
- RAD21 (RAD21 cohesin complex component)
- HMGB1 (high mobility group box 1)
- LAPTM4A (lysosomal protein transmembrane 4 alpha)
- AKR1B1 (aldo-keto reductase family 1 member B)
- ADM (adrenomedullin)
- PLIN2 (perilipin 2)
- TPM1 (tropomyosin 1)
- RPL30 (ribosomal protein L30)
- NDRG1 (N-myc downstream regulated 1)
- MMP7 (matrix metallopeptidase 7)

Gene set: Lipoic acid_A498
Lipoic acid perturbation in A498 cell line (Tahoe Therapeutics)
